Gene list: CPC006 PC3 24H-teniposide-1.25
Species: Homo sapiens
Database: Enrichr library LINCS L1000 Chem Pert
Set type: genes differentially expressed after treatment with a drug or compound
Resource: https://clue.io/

Up-regulated or higher (27):
ACOX1 ADARB1 ADRA1A ALOX5AP APOA1 APOE ATN1 ATP6V0A2 ATXN2L BMP3 CFLAR CLDN7 GABBR2 IGFBP2 IL16 IQCH MFNG NOS3 NRF1 PBX1 PHC1 PHKB PMEPA1 PPID PTPN13
RREB1 SDC1

Down-regulated or lower (20):
- C2 (complement C2)
- CD86 (CD86 molecule)
- ATP5MJ (ATP synthase membrane subunit j)
- ASB1 (ankyrin repeat and SOCS box containing 1)
- OXCT1 (3-oxoacid CoA-transferase 1)
- DENR (density regulated re-initiation and release factor)
- ALX3 (ALX homeobox 3)
- GATA1 (GATA binding protein 1)
- GRK3 (G protein-coupled receptor kinase 3)
- HROB (homologous recombination factor with OB-fold)
- PHGDH (phosphoglycerate dehydrogenase)
- BTN3A1 (butyrophilin subfamily 3 member A1)
- SLC5A6 (solute carrier family 5 member 6)
- PRUNE1 (prune exopolyphosphatase 1)
- LAMP5 (lysosome associated membrane protein 5)
- CD47 (CD47 molecule)
- H2BC4 (H2B clustered histone 4)
- RPN1 (ribophorin I)
- ENOPH1 (enolase-phosphatase 1)
- XPNPEP1 (X-prolyl aminopeptidase 1)
